Organism: Mus musculus
Source: Enrichr library RNA-Seq Disease Gene and Drug Signatures from GEO
Set type: genes differentially expressed between conditions of a GEO RNA-seq study
Resource: http://www.ncbi.nlm.nih.gov/geo/

Up-regulated or higher (497):
Txnrd1, Aox1, Slc22a1, Uba1, Edem1, Selenoi, Etnk1, Selenbp1, Cyp8b1, Mims1, Tmem72, Nrep, Srpra, Eif4g1, Ctsb, Crp, Plg, Bhmt, Chdh, Plcxd2, Gm17131, Ugt2b36, Pgap1, Pgrmc1, Ptgr3,
Gjb2, Fga, Gsap, Arcn1, Eif4b, C9, Mup18, Aldh9a1, Serpina6, Hadha, Nedd4, Sdr42e1, Cyp3a41a, Cd1d1, Iigp1c, Cyp1a1, Cldn1, Cd74, Mup7, Ces1c, Etfdh, Fgg, Gns, Cyp2d9, Atp2a2,
Gstm1, Serpinf2, Mup19, Ugt2b34, Mup10, Apom, Abat, 9530068E07Rik, Cyp2f2, Tuba4a, Akr1a1, Xdh, Huwe1, Tsku, Nr1d1, Mia3, Irgm1, Cpb2, Serpina1d, Crot, Cldn2, Rxra, Eif4a2, AC149090, Mims2,
Mtus1, Ddx3x, Arhgef12, Cpeb4, Hacl1, Abcd2, Cers2, Nfe2l2, Arrdc3, Ahsg, Cyp2e1, Vtn, Cpt1a, Aqp9, Cyp2c29, Gpr146, Cyp2c50, Rpl6, Ces2e, Akr1d1, Aco1, Ctnnd1, Ddx17, Pigr, H6pd,
Mup1, Gspt1, Ugt1a1, Hspd1, Mmd, Ubb, St13, Itih1, Slc46a3, Psap, Clu, Aldh2, Ivd, Psmd1, Deptor, Hsd17b2, Ubc, Kng1, Ephx1, Ugt1a5, Fgb, Gk, Pabpc1, Tcn2, Lap3,
Adipor2, Cyb5b, Mup15, Aplp2, Hmgcs1, Gpx1, Ugdh, Gstp1, Ces1f, Slc1a2, Hspa9, Nopchap1, Cux2, Cyp2c69, Lamp2, Cyp3a11, Por, Serpina3k, Cyp2c54, Mfsd1, Atp13a3, Htatip2, Qsox1, Glud1, Fmo3,
Gm42927, Plpp3, Mlec, Tex2, Lgals9, Cfi, Nr1i3, Fth1, Igf1, Sidt2, 2900026A02Rik, Mup17, Lamp1, Abcb4, Iqgap2, Prkd3, Ece1, Hadh, Rps2, Vcp, Gclm, Cyp3a41b, Ctsd, Cyp4f14, Lonp2,
Ugt2a3, Stat1, Oat, Tlcd4, Sel1l, Cyp27a1, Nbr1, Serpina1a, Rpl3, Tmem86b, Ppp1r3b, Psmd2, Cmtm6, Cth, Usp9x, Hpx, Mthfd1, Slc4a4, Cyp3a44, Reep6, Abhd2, Copb2, A1cf, Tars1, A1bg,
Lman1, Helz2, Gcdh, F13b, Eif3c, Cluh, Aox3, Cpn2, Cyb5a, Insig1, Eif5, Hdlbp, Arl5a, Mup9, Sult5a1, Fabp5, Tuba1c, Cyp2c70, Hspa5, Cyp2c23, Tfrc, mt-Nd4, Cyp2c37, Sec16a, Ranbp2,
Cd5l, Col14a1, Ceacam1, Keg1, Eif1a, mt-Nd4l, Ubr3, Acsm5, Ctsh, Ucp2, Mindy1, Acot4, Ugt2b1, Sec14l2, Mug1, Abca6, Tubb4b, Dstn, Cfh, F11, Prlr, Pdcd4, Tm9sf3, Pdia4, Egr1,
Ugt1a9, Gclc, Cfb, Acsf2, S100a10, Slc25a23, Dpp4, Elovl5, Gldc, Sqstm1, Itih4, Gjb1, Cd36, Gnmt, Sult3a1, Paqr9, Iigp1, Actg1, Tm9sf2, Ly6e, Arl6ip1, Trf, Slc22a26, Tbcel, Skp1,
Cat, Ndfip1, Aldh4a1, Mup12, Chd4, Dhcr24, Copa, Rtn4, Sppl2a, Tfr2, Abca1, Mpeg1, Hrg, Afm, Prpf8, Kyat3, Hpgd, Sardh, Sigmar1, Cyp3a16, Bltp1, Nucb1, Erap1, Serping1, Eif4g2,
Amfr, Ugt3a2, Pon1, Enpp2, Aldh7a1, Tmed7, Acat1, Eprs1, F9, Bltp2, Cyp2c68, Serpind1, Hsp90b1, Trap1, Abcc2, Ugt1a6a, Nckap1, Itih3, Mmp19, C8b, Egfr, Apob, Ghitm, C3, Slc40a1,
Cbs, Coq8a, Socs2, Gm45038, Myo1b, Cald1, Mup16, Serpina1b, Ctsc, Cpox, Hsp90ab1, Plxnb2, Cyp2c40, Cyp2j5, Mug2, Esd, Cnot1, Creg1, Canx, Clec4f, Clpx, Ddah1, Gm8797, Gstp2, Serpina1c,
Ulk2, Ces1g, Rpl4, Cds2, Aldh8a1, Gbp10, Hjurp, Hsd3b7, Mdh1, Camk1d, Bsg, Rps4x, Cyp4v3, Rrbp1, Yme1l1, Atp5f1a, Tor1aip2, Rplp0, Acsl1, Serpina1e, Mup2, Aldh1a7, Ugt2b5, Hsd17b4, Ugt2b35,
Slc38a6, Morf4l1, F5, Itih2, Ftl1, G3bp2, Ass1, Lars2, Fermt2, mt-Co1, Fbp1, Rnf213, Il6st, Fn1, Eif3a, Lcat, Tubb2a, Atp5f1b, Ttpa, Osgin1, Pbld2, Abcb11, F2, Gm28439, Hnf4a,
Rpl10, Insig2, Lifr, Hsd17b6, Ahcyl1, Comt, Glul, Slc6a6, Acox2, Acsm1, Cp, Cltc, C8a, AI182371, Eef1a1, Ptprf, Nt5e, Ldhd, Abca8b, Caprin1, Hadhb, Gabarapl1, Rdh7, Steap4, Srr,
Bltp3b, Pgk1, Serpina3n, Tmem59, Acot3, Gstm3, Hyou1, Itm2b, Dpyd, Col18a1, Atxn7l3b, Man2b1, Srrm2, Ubqln1, Igtp, Ces2c, mt-Atp6, Erbb3, Hspa8, Slc16a2, Bche, Ces1b, Psme4, Pcp4l1, Ndst1,
Dsg2, Actb, Tmbim6, Hc, Lrp1, Lpgat1, Abcc3, Nav2, Cyp7a1, Aldh6a1, Rps7-ps3, C4b, Pzp2, St3gal1, Ppp1r3c, Angptl3, Lipa, Irgm2, Pnp, Ces3b, Hectd2, Mup13, Stra6l, Zfp36l1, Tut7,
Psen2, Itgb1, Atp11c, Entpd5, Serinc1, Rack1, Cd164, Ccnd1, Hspa4, Igfals, Pttg1ip, Trip12, Fmo1, Gc, Prdx3, Pid1, Aldh1l1, Cxcl12, Slc35d1, Eef2, Lcp1, Abca8a

Down-regulated or lower (496):
Tcea3, Ces2a, Rsrp1, mt-Co2, Cyp2a22, Slc39a14, Klf10, Alas1, Slc29a1, Tedc2, Hnrnph1, Acox1, Rnase4, Hpd, Cyp2d40, Sord, Gsta3, Dio1, Fxyd1, Acly, Tef, Rbm25, Ttc23, Ptp4a1, Uqcr11,
Pklr, Cox7b, Fgf1, Oaf, Gapdh, Fads2, Pcyt2, Slc25a15, Dsg1c, Hoga1, Tmed5, Fmo2, Zpr1, Npc1, Sult2a8, Wsb1, Coq10b, Sephs2, Elovl2, Gcgr, mt-Co3, Ftcd, Ttc36, Nlrp6, Sf3b1,
Inmt, Tmem205, Hibadh, Dusp6, Bnip3, Srebf1, Gls2, Ugp2, Rps6-ps4, Kcnk5, Cox5b, Etnppl, Igfbp4, Srsf1, Man2a1, Ttc39c, Mid1ip1, Slc16a10, Ttc38, Amdhd1, H3f3b, Gpcpd1, Cyp2a12, Cox7a2, Sar1b,
Apoe, Upp2, Rpl36al, Rbms1, Ces1d, Acadl, Zfp970, Cep85, Slco1a1, Hhex, Slc25a47, Alad, Pnn, Hsd3b2, Cyp3a59, Rpl10-ps3, Fabp1, Etfa, Pygl, Mup11, Hsd17b13, Ulk1, Gm28438, Tspan12, Retsat,
Gys2, Mafg, Phlda1, Usp2, Cps1, Ndufa13, Gm9104, Atp6-ps, Hpn, Vegfa, Apoa2, Ndrg2, Il1r1, Coxfa4, Per1, Azin1, Per2, Errfi1, Uqcrb, Cyp2d22, Me1, Tat, Hspb8, H2-K1, Gstt1,
Dbi, Copz1, Idh1, Dbp, Dhtkd1, Ivns1abp, Ahcy, Sult2a7, mt-Nd3, Fau, Ewsr1, Cyp3a25, Amy1, Ugt1a6b, Akr1c6, Rapgef4, Tle5, Luc7l2, Mup20, Uroc1, mt-Nd5, Rhobtb1, Qprt, Slc7a2, Sdc4,
Lpin2, Myl6, Mbl2, Serpinc1, Camk2n1, Uqcr10, Aco2, Swi5, Slc27a2, Haao, Ech1, Apoa1, Slc2a2, Klf15, Gpd2, Pgk1-rs7, Nr1i2, Cyp2a4, Agmat, Clec2d, Prdx1, Cyp4a10, Zc3h11a, Ephx2, Mtrnr2l7,
H2-Q10, Atp5me, Ddt, Pdhb, Phyh, Park7, Rida, Gm12671, Pdk1, Ambp, Bdh1, Stard5, Hnrnpa2b1, Fads1, Cdo1, Acacb, Adk, Akr1c20, Sult1d1, Thrsp, 1810055G02Rik, Ca8, Hsd11b1, RP24-560O24, Mast3,
Serpina7, Tk1, Slc25a25, Asl, Pipox, Igfbp1, Hykk, Ak2, Igfbp2, Hsd17b11, S100a1, Atp5pf, Ces3a, Fmo5, Gbe1, Tmem25, Rad54l2, Etnk2, Slc37a4, Gpt2, Cyb5r3, Gm10123, Mrfap1, Mpc1, Acaa1b,
Sec62, Adh5, Srsf5, Cnbp, Mt1, Ces1e, Rgn, Ddx5, Cyp2a5, Tmem50a, Slc35e2, Acaca, Hnrnpa3, Gne, Apoc2l, Fbxo31, Ap3m1, Ifitm3, Arhgef26, Slc60a2a, Hamp2, Gm5641, Rpl35a, Apoc1, Ndufa5,
Gm20708, Gm10359, Tob1, Fh1, Slc38a2, Ngef, GM28046, Atl2, Mt2, Me3, Nnmt, Serp1, Cdip1, Tdo2, Map3k5, Hamp, Ttr, Apoc3, Khk, Cyp17a1, Apoh, Tlcd1, Ctsl, Selenop, mt-Nd6,
Trak1, Rarres2, Ppia, Slc16a12, Bhlhe40, Sra1, Eci2, Serpina3m, Hebp1, Timm23, Ghr, Miga1, Nherf1, B2m, Cideb, Rnf169, Paics, Agt, Zbtb16, Gabarap, St3gal5, Hao1, Aacs, Sult2a2, Ell2,
Pnpla7, Pctp, Glt1d1, Fgl1, Rps15, Apoc4, Sult1a1, Cyp2b13, Rdh9, Ppargc1a, Acaa2, Ang, Aass, Apof, Clk4, Zfand6, Epas1, Decr1, Ak4, Lurap1l, Echdc2, Per3, Rnf103, Slc10a1, Cyp2d26,
Pptc7, Mat1a, Aspg, Dmgdh, Gstm2, Pecr, Proc, H1f0, Gm28661, Aadac, Acss2, Hmgcr, Tmem256, Mpc2, Asgr2, Angptl4, Azgp1, Ndufs4, Rbm3, Klf13, Phf11c, Atp5mg, Pah, Gsta2, Msrb1,
NAT6, Fnip2, Cox4i1, Sc5d, Elovl6, Scp2, Chpt1, Adh1, Chd9, Eif4ebp3, Serf2, Fkbp2, Eif1, Slco1a4, Got1, Bkgd, Cyp2b9, Cyp2d10, Naca, Pank1, Gm29216, Ptms, Taf15, Sod1, Cox6b1,
Cyp4a14, Hp, Il1rap, Tasor, Herpud1, GM20721, Hgd, Scd1, mt-Nd2, Abcd3, Tns1, Rorc, Gm10053, Apoa4, Acsm3, Hmgb1, Gfra1, Nrn1, Slc25a51, Snrnp70, Apoa5, Acadvl, Atp5pd, Acat2, Fads3,
Tob2, Atp5mc1, Eno1, Otc, Nucks1, C1s1, Ccnl2, Cyth1, Ciart, Klkb1, Ptma, Slc38a4, mt-Cytb, Asgr1, Pfkfb1, Wbp1l, Slc27a5, Nfib, Cycs, Sult2a1, Clk1, Stard10, Qdpr, Uox, Ndufa8,
Mafb, Uqcrh, Cln8, Papss2, Mgst1, Trp53inp2, Prdx6, Hmgn5, Mfsd2a, Tkfc, Tpt1, Kng2, Brap, Ndufv2, Rbp4, Cox7c, Orm1, Fdps, Gpi1, Lect2, Scarb2, Gstt2, Sult2a5, Fabp2, Mknk2,
Rgs16, Cyp3a13, Alb, Gm8355, Nrbp2, Nat8f1, Stbd1, Ndufa9, Nat8f2, Noct, Uba52, Ndufb10, Cfhr2, Il6ra, Atp5mf, Mup3, Osbpl1a, Fasn, Akap8, Tsc22d3, Slc38a3, Dgat2, mt-Nd1, Atp6v1h, Lpin1,
Zranb1, Kmo, Hs6st1, Etfb, Nr1d2, Arg1, Ca3, Klf3, Mtss1, Pemt, Aldob, Atp5f1e, Nampt, Hmgcs2, Uqcrq, Pck1, Apoc2, Cox6c, Gpt, Sds, Clmn

Gene set: Dioxin Liver 0.3 GSE62902
Study: GSE62902
